# BRD-K60298136_ITE_HCC515_24.0_h_10.0_um

Organism: Homo sapiens
Source: Harmonizome dataset LINCS L1000 CMAP Signatures of Differentially Expressed Genes for Small Molecules
Set type: small molecule perturbation
Association: gene-small molecule associations by differential expression of gene following small molecule perturbation
Measurement: gene expression by L1000 assay

Increased expression (39):
MT1E, EIF5A, RBM47, MYBPC1, CCND2, ARHGEF3, IQGAP2, SERPINB9, ZNF589, CFLAR, HNMT, LEFTY1, SAT1, 1060P11.3, KLF4, MUC1, NANOG, RAPGEF2, TIPARP, RDX, RAD23B, CAMK2N1, EGR3, SCG5, PSPH,
SOX9, ADA2, ACLY, NEAT1, CD36, SH3BP4, WASF3, C6orf62, CXCL13, MLPH, OGT, NLRP2, DAPK1, AHNAK

Decreased expression (46):
ACTA2 ACTG2 ASNS CCNB2 CD320 CDKN2A CFD COL4A2 CRABP2 CSRP2 CXCL14 DNAJC12 FZD2 GTPBP8 HES1 HOXA5 ID2 IFI27 IGFBP7 IGL ISG20 KRT13 KRT23 KRT5 MBOAT7
MGP MTRR NFE2L2 NIPSNAP1 NRIP1 NXN PAM PLAT PPP2R3C PRAME PRPF4 PSCA RGS2 S100A2 SPARC TGFBI TMEM45A TPSAB1 TPSB2 TRIM2 UBE2J1
